Organism: Homo sapiens
Source: Enrichr library Disease Perturbations from GEO
Set type: genes differentially expressed in disease samples or models against controls
Resource: http://www.ncbi.nlm.nih.gov/geo/

Up-regulated or higher (287):
ACTG1, ACTR3, ADD3, ADNP, AHNAK, ALDOA, ANK1, ANXA6, AP2M1, APEX1, AQP3, ARHGAP45, ARHGEF18, ARPC1B, ATF4, ATP1A1, ATP5F1B, ATP5MC3, ATP5PB, ATP5PD, ATP6AP1, ATP6V0B, ATP6V0E2, AUTS2, BEX3,
BIN1, BRD9, BZW2, C1QBP, C6orf62, CANX, CAPNS1, CAPZB, CCND3, CCT3, CCT4, CCT5, CD247, CD27, CD5, CDK2AP1, CFAP20, CFL1, CKS2, CNIH1, CORO1B, COTL1, COX5A, COX6C, COX7A2L,
CPNE3, CPSF1, CR2, CRIP1, CSNK2B, CTBP1, CUTA, CYCS, DAAM1, DDB1, DDIT4, DDX39A, DEFA3, DOK2, DUSP1, DUT, EEF1B2, EEF1D, EEF1G, EEF2, EFR3A, EIF3CL, EIF3D, EIF3E, EIF3H,
EIF3I, EIF3L, EIF4A1, EIF4A2, EIF4A3, EMP3, ENO1, EVL, F8A1, FAM13A, FBL, FIS1, FKBP1A, FKBP5, FLNA, FOS, FOSB, FZD6, GABARAP, GABBR1, GADD45B, GAPDH, GDI1, GOLPH3, GPI,
GPR171, GSTM2, GYPC, H1-0, H2AC19, H2BC12, HBA1, HBB, HK1, HLA-C, HLA-J, HNRNPA1P10, HNRNPA2B1, HNRNPC, HSD17B10, HSP90AB1, HSPA8, HSPD1, IER5, IFITM3, IFNGR2, IL7R, IMPDH2, ITGA6, ITGB2,
JUN, KARS1, KCNN4, KLRG1, LARP1, LCK, LDHA, LDLRAP1, LGALS1, LIMS1, LOC100507315, LPXN, LRRN3, LTB, LTF, LY6E, LYPLA1, MACROH2A1, MAD1L1, MARCKSL1, METTL9, MKNK2, MSN, MTCH1, MTDH,
MYC, MYH9, MZT2A, NBPF10, NBPF14, NBPF15, NCK2, NCOA4, NDUFA10, NDUFB1, NELL2, NISCH, NME1-NME2, NOSIP, OAZ1, OLA1, P2RX5, PABPC1, PABPC3, PARK7, PCBP1, PCBP2, PCMTD2, PCNT, PDCD6IP,
PGGHG, PHB2, PI4KAP1, PIEZO1, PIK3CD, PLSCR3, PPA1, PPIA, PPP1R15A, PRKACB, PRMT1, PSMB9, PTDSS1, PTGER4, PTMAP5, PTTG1IP, PUF60, PXN, QARS, R3HDM4, RABAC1, RAC2, RACK1, REC8, RGCC,
RHOA, RHOB, RIPK2, RLIM, RPL10A, RPL12, RPL13A, RPL15, RPL18, RPL18AP3, RPL26, RPL29, RPL30, RPL32, RPL35, RPL36, RPL5, RPL7, RPL7A, RPL8, RPLP0, RPLP0P6, RPN1, RPN2, RPS14P3,
RPS16, RPS3, RPS4X, RPS5, RPSA, S100A10, S100A12, S100A8, S100A9, SEC61B, SEMA4D, SEPTIN9, SESN1, SGK1, SH3BP5, SH3YL1, SIK1, SLAMF1, SLC12A7, SLC25A5, SLC25A6, SLC38A2, SP3, SPCS1, SPNS1,
SSBP2, SSR1, SSR4, STAT5B, SYNE2, TAGLN2, TBCA, TCEA1, TCF7, TCL1A, TKT, TMED10, TMEM14B, TMEM258, TOB1, TOP2B, TRAM1, TRIB2, TRIM28, TRMT5, TSC22D3, TSPYL2, TUBA1A, TUBA1B, TUBA1C,
TUBB, UBA1, UBB, UQCR10, VBP1, VDAC3, VPS28, WDR82, YWHAZ, ZDHHC11, ZFP36, ZNF706

Down-regulated or lower (313):
ABLIM1, ALOX5AP, ANKRD49, ANXA1, ARF6, ARHGDIB, ARHGEF3, ARID5B, ARL6IP1, ARL6IP5, ARPC5L, ATM, B2M, BCAS2, BIRC2, BIRC3, BTG1, BUB3, CAB39, CALM1, CALM2, CAMLG, CAPN2, CAPZA1, CASP8,
CCL5, CCNL1, CD2, CD3D, CD3G, CD48, CD52, CD69, CD8A, CD99, CDKN1B, CDV3, CEBPZ, CHD1, CIB1, CLEC2B, CLIC1, CMTM6, CNBP, CNOT7, COX6A1, COX7A2, COXFA4, CRYBG1, CSDE1,
CST7, CX3CR1, CYLD, DAZAP2, DDX3Y, DDX47, DDX5, DERL2, DYNLT1, DYNLT3, EAPP, EEF1A1, EIF1, EIF2S3, EIF4B, EIF4G2, EIF4H, ELF1, EVI2A, EVI2B, FAU, FBXO7, FCMR, FHIT, FTH1,
FYB1, FYN, GBP2, GCH1, GIMAP4, GIMAP6, GLYR1, GMFG, GNLY, GOLGA8B, GPR65, GSTK1, GTF2B, GZMA, GZMB, GZMH, GZMK, H2AZ1, H3-3B, H3P6, HAUS3, HCLS1, HECA, HIF1A, HINT1,
HLA-A, HLA-B, HLA-DPB1, HLA-DRB1, HLA-E, HMGB1, HNRNPH3, HNRNPU, HOPX, HSD17B11, HUWE1, IDI1, IFITM1, IL10RA, IL32, IRS2, ISCU, ITK, ITM2B, JAK1, JUNB, KDM3A, KDM7A, KLHDC2, KLRB1,
KLRD1, LAPTM4A, LAPTM5, LCP1, LDHB, LEPROTL1, LITAF, LOC100510581, LPAR6, LSM14A, MAL, MAPK1IP1L, MARF1, MATR3, MBNL1, MCL1, MED17, MIR1244-3, MMADHC, MMD, MOAP1, MORF4L1, MRFAP1L1, MSL2, MT1HL1,
MT1X, MT2A, MYBL1, MYL12B, NACA4P, NAE1, NAP1L1, NDUFB4, NDUFS5, NDUFV2, NEK7, NKG7, NOL11, NPM1, NSA2, NUCKS1, PDCD4, PDE4B, PELI1, PFDN5, PHF11, PIK3CA, PIK3IP1, PIK3R1, PIP4K2A,
PJA2, PLAAT4, PLAC8, PMAIP1, PNRC1, PNRC2, POMP, PPBP, PPWD1, PRF1, PSMB1, PSMD6, PSMG2, PTGES3, PTMA, PTP4A2, PTPRC, RAP2C, RASGRP1, RBM39, RGPD8, RGS1, RNF125, RNF139, RNF38,
RNF4, RORA, RPF1, RPL11, RPL13, RPL14, RPL17, RPL19, RPL21, RPL23, RPL23A, RPL24, RPL27A, RPL31, RPL34, RPL35A, RPL36AL, RPL37, RPL38, RPL39, RPL41, RPL6, RPLP2, RPS13, RPS15,
RPS15A, RPS17, RPS18, RPS20, RPS23, RPS24, RPS25, RPS26, RPS27, RPS27A, RPS27L, RPS29, RPS4Y1, RPS7, RPS9, S100A4, SAMSN1, SAP18, SARAF, SEC31B, SEC62, SELENOT, SEPTIN7, SERINC1, SET,
SFPQ, SLC25A3, SNHG32, SNRPA1, SNRPB2, SNURF, SOD1, SRGN, SRP14, SRSF3, SRSF5, SRSF8, SS18L2, STAT4, STOM, TAB2, TAPBP, TBC1D15, TDP2, TERF2IP, TGFBR2, TGFBR3, THAP12, TIPARP, TMA7,
TMEM135, TMEM59, TMSB10, TMSB4X, TNFAIP3, TNKS2, TOMM7, TOR1AIP1, TPP2, TPT1, TRAC, TRAJ17, TRAT1, TRBC1, TRD, TRDV3, TRIM22, TRIP12, TSPYL1, TXNIP, UBA52, UBC, UBE2D3, UGP2, UQCRB,
UQCRFS1, USP16, USP3, USP47, VAPA, WAC, WASHC2C, YME1L1, YTHDC1, YWHAQ, ZBED5, ZBTB38, ZNF394

Gene list: Leukemia, Chronic T-Cell C2363142 human GSE5788 sample 74
Study: GSE5788
